# CPC006 MCF7 24H-pnu 74654-80.0

Organism: Homo sapiens
Source: Enrichr library LINCS L1000 Chem Pert
Set type: genes differentially expressed after treatment with a drug or compound
Resource: https://clue.io/

Up-regulated or higher (130):
ADH5, AK2, AKR7A3, ALG12, ALMS1, APEH, APMAP, APOE, ARF4, ARF6, ARHGEF10, ARIH2, ASRGL1, ATP6V0C, ATRAID, BCLAF1, BHLHE40, BIRC3, BLCAP, BLOC1S1, C2CD5, CACNA1I, CAMK2B, CARS2, CCL18,
CCL19, CCND2, CD209, CDC14B, CDH10, CDH3, CDHR1, CEP104, CEP76, CHRNA4, CNOT7, COL8A2, COMMD8, COPZ1, CPD, CTNNAL1, CTRB2, CTSB, CUL9, CYLD, CYP2E1, CYP2W1, CYP3A43, DAPK1, DCAF10,
DCTD, DHX38, DKFZP434A062, DNAJB4, DTL, DYRK2, EFCAB11, EI24, EIF5B, ELF5, EMC7, ENPP1, EPAS1, ERLIN1, EXTL2, EZR, FBXL6, FDFT1, FGF8, FOXC2, FUT1, GBX2, GCLC, GGCX, GRID2,
GUCY1A1, H2BC4, HLA-DRA, ID3, ID4, IMPG1, INPP5D, ITGA8, ITGB2, L1CAM, LAMP5, LDLRAP1, LINC00574, LMO4, LOX, MAIP1, MBNL1, MMP1, NRL, NRP2, NUCB1, OGFOD1, OR2W1, OTOF, PIGB,
PLCE1, PMM2, PNP, PPARG, PPP2R3C, PROS1, PTK2B, RAC2, RAD50, SGF29, SH3BP5, SLC25A13, SMC1A, SNCA, STX1A, SUB1, TAF1A, TGFB3, TMEM230, TRIM13, UBQLN2, YME1L1, ZNF783, ZNF79, ZNHIT2,
ZNHIT6, ZPBP, ZRSR2, ZSCAN12, ZYX

Down-regulated or lower (100):
DCAKD, AMD1, C14orf93, CYP2C9, RPL39L, ACTB, GAP43, FGF18, PATJ, NOTCH1, FOLH1, CLEC5A, ZNF813, CES3, CNOT4, ATIC, NAXD, ATP2A3, DSP, ABCG1, LSR, ANO10, WIPF2, WASF3, COL4A6,
CMA1, CACYBP, ALDOC, ACOX1, CD58, BEAN1, CIZ1, FXYD3, CCL18, DUSP14, GHR, DHX9, CRISP3, DECR1, CAPN3, MSH6, CLTA, NIBAN1, DAPK3, CD81, BBLN, GUCY1A2, GPLD1, ELAVL4, ARL1,
PMS2P3, ARHGAP28, DUSP3, TRAM2, FLAD1, RAB31, CR2, PIP4K2B, MYL9, PGGHG, DNAJC9, CDK2, AADAC, BCL6, CLPX, CLN3, HK2, SACK1E, FLJ11292, RALA, CRK, ANKRD12, MBTPS1, BABAM2, CASKIN2,
ADAM5, CDC16, LRRC41, ELK4, LBR, ETF1, MAPK9, C8A, NET1, KEAP1, CIAPIN1, ADRB2, IKBKE, DYRK2, ARRB2, CA12, LAGE3, GPX7, FAM117A, CCL8, SIRAL2, BCAR3, ANKRD2, ATP8B4, HCG4
